Organism: Homo sapiens
Source: Harmonizome dataset CMAP Signatures of Differentially Expressed Genes for Small Molecules
Set type: small molecule perturbation
Association: gene-small molecule associations by differential expression of gene following small molecule perturbation
Measurement: gene expression by microarray

Increased expression (97):
ACTG2, ACTR5, ADRA1D, AKAP8L, AKR1B1, APOE, ARID4B, ARNT, BAZ2A, BORCS6, BRF1, CADM3, CALCR, CASS4, CBFA2T2, CD79B, CDHR2, CDK10, CFAP69, CHST11, CMKLR2, CNIH3, COL1A1, COL8A2, CPED1,
CYP26A1, DST, DYRK1A, ELL2, ELP6, EML2, ESR1, FEZ1, FMO5, FRZB, GPER1, HAMP, HNF4A, HOXA10, HPS1, IFITM1, IPO5, IRS2, KLF12, KMT5A, KRT17, LINC03124, MAN2A2, MCAM, MOGAT2,
MTRF1L, MX2, NAG18, NF1, NNAT, NPTX2, NR2C1, NR3C1, NRIP3, NUP88, OR7A5, PDE10A, PDLIM5, PI4K2A, PLA2G4C, PLEKHO2, POU4F2, PPARD, PRKX, QTRT1, RHBDD3, RNPEPL1, RORC, RPS6KA6, SAMD9,
SGCD, SH2D1A, SOX30, SPARCL1, STK17A, STX7, TBX2, TGM2, TLR1, TM4SF1, TMEM8B, TNFRSF9, TRD, UNC119, VAMP1, WHRN, ZBTB48, ZFP36L1, ZKSCAN5, ZNF589, ZNF79, ZYX

Decreased expression (97):
ABI3BP, ALG12, ASPHD1, BBC3, BIRC7, BPHL, BRAF, CASP3, CCDC85C, CCNL2, CCNO, CD83, CDON, CDR2L, CENPO, CES3, CLCN5, CLEC4E, CLN6, CNNM4, CNR2, CTC1, CWC25, CYP1A1, CYP27B1,
DNAJB2, DNAL4, DYNC2H1, EFNA3, ELMO3, ERN2, FOXRED2, FUZ, GABPA, GTF2A1, HERC6, HLA-DRB1, HS3ST3A1, HSPA1L, IRAK4, ITPKB, JUNB, KCNF1, KDM5C, KIFAP3, LAMA3, LAX1, LOC730101, LRFN3, LZTR1,
MED24, MGC12488, MTMR11, NCAPH, NDE1, NFE2L3, NIPAL2, NLRX1, NOL10, OTUD3, PLA2G10, PLEKHA6, PLEKHM2, PLEKHO1, PLGRKT, PPP1R3C, PTK6, RFTN1, RHBDF2, RNF19A, RNF31, RNF43, SCMH1, SEMA4D, SLC12A9,
SLC25A21, SLC68A1, SMPDL3B, SPRY2, ST3GAL5, STAG3L1, TEDC2, TGFBR3, TMEM209, TNFSF9, TRAIP, TRPV1, TSPAN1, TUBA3C, TUT1, WDR19, WDR62, WDR76, ZBTB39, ZC3H3, ZFHX2, ZNF586

Set: aztreonam-5535
